Gene set: AB-14-GQ48_1uM
Species: Homo sapiens
Database: Harmonizome dataset NIBR DRUG-seq U2OS MoA Box Gene Expression Profiles
Description: Dose=1uM, Nitroarginine, Nitric Oxide Synthase Inhibitors targeting NOS3 (Novartis, 440005)
Link: https://pubchem.ncbi.nlm.nih.gov/compound/440005
Set type: drug perturbation
Association: gene-drug perturbation associations by differential expression of gene following drug perturbation
Measurement: gene expression by RNA-seq

Increased expression (3):
RPL28, CRYAB, PPDPF

Decreased expression (2):
- NCSTN (nicastrin)
- RPL7L1 (ribosomal protein L7 like 1)
